# CPC009 HA1E 6H-BRD-K38625260-10.0

Organism: Homo sapiens
Source: Enrichr library LINCS L1000 Chem Pert
Set type: genes differentially expressed after treatment with a drug or compound
Resource: https://clue.io/

Up-regulated or higher (34):
IGSF9B HEMK1 AQP1 ARL6IP4 PGAM1 KATNA1 ALOX5AP ASGR1 COX7B TUBB6 AP3S2 ZWINT DUSP6 KCNMA1 ZWILCH CAPRIN1 PPP2R5D CCKAR REX1BD PRPF18 SMC1A NR0B2 CA4 CLEC11A ATN1
HDAC6 ZNF329 DTNB CDK1 CRBN ASPN PTPRC ITGB4 ADAM28

Down-regulated or lower (24):
ALDH18A1, APOOL, ARHGAP25, ASF1B, ATXN2L, BMP15, CBLB, CCDC92, CD40, CDK13, CENPC, COPE, CUL9, CXCL2, DNAJC16, DR1, EML4, FZD7, GGA1, GH1, GPATCH8, KBTBD11, PPP1R17, RETREG2
